Lead(IV) Acetate-600 mg/kg in Saline-Rat-Liver-1d
Rattus norvegicus, Enrichr library DrugMatrix

Set type: genes differentially expressed in rat or human cells and tissues after a compound
Resource: https://ntp.niehs.nih.gov/drugmatrix/

Up-regulated or higher (300):
A2m, Abcb11, Abcc2, Abhd14b, Acaa2, Acad8, Acadm, Acadvl, Acsl4, Acsm2, Adamtsl4, Adh4, Adi1, Adipor2, Adprs, Agxt2, Ahcy, Akr1d1, Akr7a3, Alad, Alb, Aldh3a2, Anpep, Apcs, Apoa1,
Apoa2, Apoa5, Araf, Asgr1, Asgr2, Atp5mc3, Atp6v1c1, Baat, Babam2, Bri3, Bsg, Bzw1, C1qa, C1qc, C4bpa, C5h1orf50, Ca3, Ccdc86, Ccl6, Cd14, Cdc42, Cdc50a, Cdo1, Cdv3l1, Cept1,
Ces1c, Cideb, Cisd1, Clec4f, Clk4, Clp1, Clpx, Col18a1, Cope, Cops9, Copz1, Cox14, Cp, Cpn1, Cpne3, Cpt1a, Creg1, Crym, Csad, Csde1, Cth, Ctsl, Cxxc5, Cyb5a, Cyp2c22,
Cyp2c6, Cyp3a18, Cyp51, Dapk1, Dcxr, Ddc, Ddx6, Decr1, Degs1, Dhrs1, Dio1, Dnajb9, Dpys, Dram2, Dus1l, Egfr, Ehhadh, Eif4a1, Eif5, Emc3, Enpp2, Ephx1, Etf1, F5, Fabp7,
Farsb, Fcna, Fmo1, Fmo5, Furin, G0s2, Gadd45gip1, Gamt, Glmp, Glyatl2, Grhpr, Grn, Grpel1, Gsta2, Gstm1, Gsta3, Gstt3, Guk1, Gusb, Habp4, Hacl1, Hadh, Hadhb, Hao2, Herpud1, Hexa,
Hp, Hpn, Hrg, HSD3B, Hsd3b7, Hspa8, Htra1, Ibsp, Icam1, Id3, Idi1, Immt, Inmt, Itih4, Itm2c, Itpa, Ivns1abp, Jade1, Jagn1, Jtb, Kiaa1191, Klf9, Pnp, Kmt2b, Lage3,
Lamp1, Lgals3bp, LOC679725, Lrp1, Lrp11, Ltb4r, Lurap1l, Macrod1, Mag, Marchf6, Mat1a, Mbd3, Mbl1, Mdfic, Mfge8, Minpp1, Mrpl16, Mrps5, Mrps7, Msrb1, Nap1l4, Naxe, Ndufb11, Nedd4, Nfe2l2,
Nipsnap1, Nlgn2, Npc2, Nptxr, Nr1h4, Nr1i2, Osbpl9, P4ha2, Pcp4l1, Pcsk6, Pemt, Pex19, Pfdn5, Pgam1, Pgrmc1, Phb2, Pigr, Pigu, Plau, Plbd2, Plekhf1, Plg, Plpp3, Pnpla2, Pole4,
Polg2, Polr2c, Popdc2, Ppa1, Ppp1ca, Ppp1cb, Ppp2r1b, Prdx4, Proc, Psma6, Psmb7, Psmd3, Psme1, Psme4, Puf60, Pxmp4, Rab29, Rack1, Rarres2, Retsat, RGD1563521, Rmdn3, Rnd2, Rnf114, Rnf128,
Rnf139, Rpl12, Rpl18, Rpl39, Rps19, Rrp7a, S100b, Sar1b, Sc5d, Scarb1, Scp2, Sec11a, Selenbp1, Serpina11, Serpina3c, Serpina3n, Serpind1, Sert1, Sertad1, Sft2d1, Shmt2, Slc10a1, Slc25a33, Slc2a2, Slc40a1,
Slc6a13, Slc7a9, Smad5, Smim14, Snw1, Snx3, Snx5, Srm, Stap2, Stat3, Stradb, Stt3b, Sult1e1, Tarbp2, Tcp1, Tfam, Timcc, Timm13, Tmed7, Tmem14c, Tmem176a, Tmem205, Tmem223, Tmt1a, Tnf,
Tns1, Tpp1, Tprg1l, Ttc1, Tuba1b, Txn1, Txnip, Tyrobp, Ube2b, Ube2g2, Ube2z, Ubqln1, Ugdh, UGT1A6, Ugt2b15, Usp18, Usp3, Utp3, Vps25, Vps29, Wdr12, Yipf1, Ypel3, Zfand6

Down-regulated or lower (300):
Aadat, Aasdhppt, Abcc6, Acads, Acat1, Acly, Acox1, Acox2, Acp6, Acsl1, Acss2, Adh1c, Adhfe1, Adra2b, Adtrp, Auh, Agt, Akap4, Akr1a1, Alas2, Aldh6a1, Amacr, Amfr, Ang, Apoc1,
Apoe, Aqp5, Arf5, Arg1, Arhgef19, Arhgef28, As3mt, Tat, Atp5f1a, Atp5f1c, Atp5mf, Avpr1a, Azgp1, Bckdhb, Bkgd, Bud31, C13h1orf115, C3, C4bpb, C5l1, C7h8orf82, C9, Calm2, Cavin3, Ccs,
Cd302, Cd74, Cfi, Chchd3, Chpt1, Ciao2a, Clta, Comt, Cops6, Cox7b, Cpb2, Creld2, Csrp1, Cxcl12, Cycs, Cyp1a2, Cyp2a2, Cyp2c11, Cyp2e1, Cyp2f4, Cyp3a23-3a1, Cyp4f6, Cyp7a1, Depp1, Dgat2,
Uox, Dohh, Dynlt3, Ebpl, Ece1, Echdc2, Echs1, Eci3, Eef1b2, Emc2, Enpep, Enpp3, Ephx2, Esd, Etfb, Fabp1, Fah, Fahd2a, Fam162a, Fasn, Fbp1, Fbxw5, Fetub, Fgb, Fst,
G6pc1, Gadd45a, Gbe1, Gc, Gcgr, Gclc, Gda, Gjb1, Gk, Glod5, Glul, Gpalpp1, Gtf2h5, Hmga2, Hmgb1, Hmgcs1, Hsbp1, Hsd17b10, Hsd17b2, Hsd17b6, Hspa5, Hspe1, Inhbe, Isca2, Itih3,
Kank1, Kdelr1, Kdelr2, Kmo, Lactb2, Lcat, Ldha, Ldhal1, Lhpp, Lipc, LOC120101643, Luc7l2, Mal2, Manf, Marveld1, Mdh2, Me1, Mfn2, Mgmt, Mgst1, Micos10, Mrpl11, Mrpl27, Mrpl30, Mrpl41,
Mrpl42, Mrps16, Mrps18b, Mrps35, Mst1, Mtarc1, Mtarc2, Mvd, Mxd4, Myh9, Napa, Ndufa3, Ndufa5, Ndufaf8, Ndufb10, Ndufb5, Ndufb7, Ndufb8, Ndufs2, Ndufv2, Ninj1, Nit1, Nme1, Nop10, Notch2,
Nrep, Nsdhl, Oaf, Orm1, Os9, Otc, Pacc1, Park7, Pcbp1, Pck1, Pdcd6, Pdia3, Pdia4, Perp, Pgap6, Phlda3, Plaat3, Plbd1, Pmvk, Pnrc1, Pc, Pon1, Ppp1r3c, Prdx1, Prkd3,
Prph, Psma2, Psma4, Psmb2, Psmb3, Psmb4, Pts, Pxmp2, Pyroxd2, Rab38, Rab5if, Raly, Rbm8a, Rbp1, Rcbtb2, Rcl1, Reep6, RGD1309362, RGD1561181, RGD1565157, Rida, Rnase4, Rnaset2, Rnf10, Rnf130,
Rnls, Rpl10a, Rpl23, Rpl29, Rpl32, Rpl35a, Rpl6, Rps10, Rps11, Rps15, Rps3a, Rps5, Rps6, Rps8, Rpsa, Samm50, Sdc2, Sdf2l1, Sdhb, Sdhd, Sds, Secisbp2l, Selenoh, Selenop, Serpina3m,
Serping1, Shfl, Slc19a2, Slc25a25, Smpdl3a, Snrpel1, Sod1, Son, Sparc, Sqor, Srd5a1, Srsf5, Ssr3, St3gal6, Stac3, Stard10, Sult1a1, SULT1C1, Sult2a1, Sumo3, Swi5, Sypl1, Tbca, Tceal8, Tfrc,
Tln2, Tm4sf4, Tm9sf2, Tmem135, Tmem150a, Tmpo, Tnfaip1, Tpt1, Trap1, Tsc22d1, Tspan31, Tst, Tubb4b, Ugp2, Upb1, Uqcrc2, Uqcrh, Vmp1, Vtn, Xpo7, Xylb, Ybx1, Ybx3, Zc3h15-ps3, Zfp36l1
